Organism: Mus musculus
Source: Enrichr library Gene Perturbations from GEO
Set type: genes differentially expressed after knockdown, knockout, mutation or overexpression of the named gene
Resource: http://www.ncbi.nlm.nih.gov/geo/

Up-regulated or higher (311):
Fam171b, Eef1a1, Asns, Rps23, Neat1, Des, Rps29, Brk1, Rps10, Lmcd1, Rps18-ps6, Lmod2, Slc2a1, Acot10, Gpc4, Tmem38b, Ckap4, Rpl3, Pgm5, Gabarap, Clip4, LOC100048552, Col3a1, Sox11, Krtcap2,
Anxa5, Armcx3, Rap1gap2, Ifrd1, Fhl1, Anxa4, Hmgn3, Serpinb1a, Arl6ip5, Rpl19, Rpl21, Uprt, Rpl17-ps9, Igfbp5, Mss51, S100a13, Edf1, B4galnt2, B2m, Gadd45a, Manf, Tnni1, Gm11847, Cd74, Tm6sf1,
Laptm4a, Rpl22, Gm6788, Morc4, Dnajb9, C1qb, Zdbf2, Txn1, Rpl7, Rpl23, Myh7, Rps3a1, Rsph3b, Dusp22, Sln, Actn2, Ppp1ca, Rpl35, Erdr1x, Rplp0, Tsc22d1, Ifitm3, Smtnl1, Bex1, Mical3,
2610319H10Rik, Eda2r, Rps21, Zfc3h1, Lmna, Lgals1, Rpl23a, Esyt2, Stom, Atp2a2, Ehd4, Sh3bgrl3, Prickle3, Acsl6, Mmp2, Rpsa, Gpx1, Rpl10, Rps16-ps2, Hsp90b1, Ctxn3, Cdkn1a, Ccl6, Rpl4, Psat1,
Calr, Smpx, Rnh1, Bglap2, Uchl1, Klhl41, 1700120C14Rik, Rpl18a, Ino80c, Hspb7, Carns1, Tmed9, Postn, Clic4, GM9817, Gm10335, Rps27rt, Mybph, Mid1ip1, S100a10, Sat1, Ctsz, Gm7536, Tspo, Perp,
Pttg1ip, P4hb, Serpinb6a, Gltp, Hspb1, Fst, S100a4, Lyz1, Tubb2b, Rpl6, Lrrn1, Bgn, Dysf, Hprt1, Hexa, Ifi27, Btg1, Bag1, Gga2, Rps26, Mfap5, Ywhaz, Mt1, Myh1, Col6a1,
Col6a3, Fn1, Popdc3, Tceal7, Rpl27a, LOC100505062, Timp1, Thbd, LOC100044627, Rps28, Rps27a, Cstb, LOC100503055, Nmrk2, Enah, Egr2, Oaz1-ps, Pacsin2, Col4a2, Rpl39, Pcolce, Gstp1, Col6a2, Mgp, Tmem41b,
Mt2, Klf10, Raph1, Eef1b2, Egr1, Cavin4, Capns1, Tgm2, Peg3, Rpl38, Myoz2, Tmbim1, Flnc, Rpl10a, Dusp5, F2r, Efhd2, Nckap1, Cers6, Hspa5, Nme2, Rps15, Gm12191, Rpl35a, Tnfrsf12a,
Mlip, Rpl11, Thbs4, Eno1b, Slc25a24, Cryab, Cd81, Retnla, Anxa1, Sec61g, Igf2bp2, Rps8, Csrp3, Cilp, Arf6, Ttc9, Acot9, Prune2, Dcn, Mknk2, Rsad2, Ifit1, Col5a2, Rab15, Tmsb10,
Midn, Vim, Ldlrad3, Camk2b, Rpl28, Slc25a5, Cst6, Micu2, Myh2, Snx17, Klhl40, Capn2, Rpl13, H19, Ankrd1, Klhl30, Rhoc, Slc35b1, Fat1, Tuba1b, Pdlim3, LOC630855, Mustn1, Ifi27l2a, Tnnt1,
Atp1b4, Gdi2, Gpat3, Rpl34, Gm10709, Atp6ap2, Tnnc1, Tnnt2, Stmp1, Ahnak2, Igdcc4, Ik, Ctss, Gpx4, Hcfc1r1, S100a6, Rpl13a, Anxa2, Ifih1, Ccn2, Ndrg4, Xirp1, Naca, Myog, Gm12508,
Akr1a1, Cacng1, Cyb5r1, Rpl31-ps17, Plekhh1, Lyz2, Pdpn, Gm10269, Myf6, Arhgap44, Srxn1, Rtn4, Ctsl, Myl4, Cnksr1, Casq2, Ppia, Fau, S100a9, Rpl26, Tubb6, Arpc2, Rplp2, S100a8, Derl2,
Myom3, Kars1, Adprhl1, Rab13, Chodl, Lgals3, Rps11, Chrna1, Lum, Rplp1, Psmb5

Down-regulated or lower (289):
Hbb-b1, Pdha1, Carnmt1, Cmbl, Nfyb, Gm4596, Ddit4, Synm, Aco2, Zcrb1, Cmya5, Atxn1, Sod2, Arhgap20, AW413774, Asb14, Ppm1l, Mbnl1, Lbr, Maf, Bltp2, Pxmp2, Myl3, Phkg1, Mlf1,
Csde1, Cox7a1, AA407881, Gpr155, Amd1, Parm1, Thap12, Adipor1, Mpz, Immp1l, Efhd1, Laptm4b, Plekhb1, Sephs2, Gapdh, Tes3-ps, Rgs5, Me1, Oxsr1, Lbx1, Hint3, Qser1, Fez2, Kpna4, Aimp2,
LOC100504949, Ndufb4, C2cd2, Lpin1, Lsm14b, Smyd2, Kdm2b, Prps1, Rpl3l, Ivd, Phka1, Slc16a3, Sms, Shisa2, Cox6a2, Sdhb, Ndufs1, Kcnc4, Actc1, Ppat, Bnip3, Dusp10, Kera, Osbpl6, Pgam2,
Clcn3, Coxfa4, Lpl, Ank, Selenow, Slc25a4, Ndufs6, Map2k6, Zfyve9, Smim13, Park7, Ndufv1, Mpc1, Macir, Myom1, Vdac3, Sar1b, Fos, Tcaim, Afdn, Gpcpd1, Tars3, Acot13, Atp5f1e, Suclg1,
Irs1, Nek9, Pkm, Pfkm, Hoxd9, Myh4, LOC100503214, Prkag3, E030016H06Rik, Isca1, Msrb3, Slc40a1, 5830408B19Rik, Apoo, Pdgfa, A530017D24Rik, Ampd1, Atl2, Mtfp1, Cul3, H3c14, Ckmt2, Pptc7, Ndufv3, Dyrk2,
Calm1, Sfrp2, Tcea3, Plaat3, Ryr1, Heatr3, Apold1, Aldh1a1, Setd7, Nrep, Ndufs7, Ppp1r27, Fsd2, Tecpr2, Atp5mj, Gm10293, Sgk1, Hoxd10, Tspan8, Lgalsl, Jak2, Acat1, Cbfb, Vldlr, Tmcc2,
Smco1, Calm2, Egln1, Casq1, Padi2, Kctd6, 9530086O07Rik, Agl, Mfn1, Ndufa8, Adss1, Mylk2, Ndufa9, Prkaa2, Homer1, Serpine2, Myoz1, Cox8b, 2310065F04Rik, Lgr4, Prdx3, Tuba8, Ostm1, D2hgdh, Cd24a,
Scn4b, Atp8a1, Dlat, Oxct1, 2310007O11Rik, Smpdl3a, Ube2g1, Ndufa12, Ppp1r1a, Anapc5, Fh1, Slc38a4, Atp2a1, Ndrg2, Nr4a1, Ubxn2a, Uqcrfs1, Acyp2, Pygm, Ndufc1, Slc2a4, Tecr, Stat5b, Tab2, Mmachc,
Mreg, Wwp1, Slc37a4, Pfkfb3, Ttll7, Klf4, Actn3, Mdh2, Rasgrp3, Etfa, Elovl5, Ankrd23, Gadd45g, B230337E12Rik, Cdk19, Nudt3, Nap1l4, 2310002L09Rik, Pfn2, Fam131a, Plaat1, Hoxd8, Mylk4, Aldh6a1, Gstm5,
2900076A07Rik, Pgm2, Bcl6b, LOC100505173, Prkab2, Asb2, Ccdc43, Klhl23, Tmem170b, Pvalb, Idh3a, Rtn2, Ddit4l, Slc30a9, Tek, Mrln, Abcb4, Ptp4a3, Reep1, Smox, Phpt1, Pink1, Smad4, Gpd2, Tmod4,
Cst3, Gstk1, Txlnb, Bpgm, Ckm, Ndufs2, Tigar, 5430421B17, Capza2, Gpt2, Ak1, Atp5f1a, Paip2b, Hrc, Ugp2, Phyh, Ccdc6, Alkbh5, Mospd1, Malsu1, Ss18l2, Eno3, Prxl2b, Pdk2, Uqcc5,
Mtln, Ackr3, Tcap, Phkb, Capn3, Cish, Smtnl2, Tpi1, Slc25a12, Mybpc2, 1110002E22Rik, Insig1, Pgk1, Rnf150

Gene set: B4galnt2 OE mouse GSE7863 sample 2296
Study: GSE7863
